CPC006 HEC108 6H-bx-795-10.0
Homo sapiens, Enrichr library LINCS L1000 Chem Pert

Set type: genes differentially expressed after treatment with a drug or compound
Resource: https://clue.io/

Up-regulated or higher (114):
ARID5B, ALDH18A1, MYO1F, CCL5, GPER1, IFNGR1, POLE2, LHCGR, CCHCR1, TLL2, PGGT1B, NRIP3, CACNA1A, NFKBIE, ABCA5, NPAT, DIMT1, COX7B, ATP5MJ, OGFRL1, TMEM230, KCNK7, XBP1, ATP9A, EN1,
NPBWR2, ZNF768, SNTB2, CREB3L1, ARHGAP33, WFDC8, BNC2, CAV1, KANSL2, ALMS1, CERS4, GFRA3, APMAP, IMPDH1, APAF1, OSBPL7, AQP1, KRT31, SYK, AFF1, PROM1, AOX1, ACTN1, MAP3K7, FAM234B,
CDKN2A, NR2F6, PMPCA, ARHGAP35, BABAM2, KLK13, PLEKHH3, ST3GAL6, ATP2B2, EPHA3, ATP2B4, BRCA2, EHMT1, CMAS, PMP22, ATXN10, PRY, ITGB3, CDC42, CDY1, ABCA6, ARG2, KIF5B, KCND3, ABR,
EPS8, MLN, LETM1, OGT, EID1, ADCY9, CRCT1, LONP2, CAV2, PAX8, TIPARP, MLLT11, CALU, LOX, CDC14B, PNLIPRP2, ATP5F1D, RARB, APOA1, PTPRC, ENDOU, PIN1, SEC61A2, CACNA1I, PGRMC1,
NR4A3, CAPG, ADAMTS7, ATP6V1C1, ATG9A, NRP1, ACD, AHCYL2, CTRB2, ATOH1, KHDRBS3, HLA-DRA, MAP4K5, INO80B

Down-regulated or lower (60):
CCL11 CCDC59 BCL7A DPT SESN1 DDX19A ASAP2 QTGAL C11orf71 ICAM3 SPINK2 CEP85 LMF2 HS3ST1 ERG28 NCK2 ACO2 ILK FEZ2 CASP2 EGOT IL22RA1 CEP72 CCKBR GDI2
ATP8A1 CDC16 UBE3C PAGR1 CD6 PRCP PPP2R3C ATXN7L1 BABAM2 AMBN APRT MBNL1 CASP6 CAPRIN1 SOD2 HESX1 ARHGAP25 CCNB2 CD58 RBKS PSMA7 CD4 CRB1 EIF3M LILRB3
GM2A AVPR1A EIF4E ESR1 IDH2 GH1 DNAH3 GLP2R ARID1A ACSBG1
